Organism: Homo sapiens
Source: Harmonizome dataset Carcinogenome Chemical Perturbation Carcinogenicity Signatures
Set type: small molecule perturbation
Association: gene-small molecule perturbation associations by differential expression of gene following small molecule perturbation
Measurement: gene expression by L1000 assay

Increased expression (1000):
IGFBP3, HMOX1, TICAM1, P4HA2, RELB, TNIP1, CDPF1, TP53BP2, HSPA1A, CHIC2, KLHL21, DNAJB2, ETS1, CCDC92, TXNRD1, GLRX, SQSTM1, TIMP2, GADD45B, ARHGEF2, CXCL3, RAP1GAP, TRIB1, FOS, PPP1R15A,
STK10, MMP1, AP1G1, EGR1, GOLT1B, CXCL2, NFKBIB, EHD1, PTGS2, RNMT, PMAIP1, CEMIP2, LSR, ATF3, BTG1, SERPINB7, ALAS1, MAFG, HSPA1B, USP6NL, KCNK1, ZC3H12A, NFKBIA, AFF4, ARC,
COMP, RAB8B, GPATCH2L, OXSR1, CSRNP2, RIOK3, IL1B, ABL2, RND1, CYTH1, CSGALNACT2, POLD4, OPTN, RUSC2, PPARD, SERPINB8, KRT34, PLAUR, BIRC3, PFKFB3, LOC128125814, KDM3A, NFKB2, NPC1, CADM1,
FHL2, SYNGAP1, ABHD4, TES, HSPA6, AMOTL2, RMC1, GCC1, FEM1C, LRP10, SMURF1, FOXO3, CEBPG, CHAC1, CSF2, DUSP8, KDM6B, INPP4B, RRAGC, FOSL1, GFOD1, MAP1LC3B, RALA, IST1, ERO1A,
LARP6, FAT1, STX4, BAMBI, CPSF4, ISG20, SMIM40, NFKBIE, TUFT1, CREB5, PAX8, SPTLC2, INHBA, MAFF, ALOXE3, PTPN21, BNIP3, GMEB2, CANT1, MAP4K4, UGDH, PTK2B, DLGAP4, ZFP36, CLDN4,
TMBIM1, IER5, SAMD9, RNF103, RGS2, IRF1, MON1B, CCL3L3, TCIRG1, CCNG2, ARMCX3, NDRG1, IRF9, SPSB1, CIRSR, MMP10, ADAMTS5, LIF, IRF7, KLK10, NCK2, KLF6, KLF4, PSEN1, LIN37,
C6orf89, RLF, PLA2G15, TNF, GARS1, TMEM40, ABTB2, STX5, GFPT1, JUND, CD83, KLHL36, KCTD5, PHKG2, OCLN, HDAC9, ZMIZ1, PLEKHO2, ADAM2, MMP3, GDPD5, SOX4, IL36G, PI3, ZBTB17,
CCL20, RIPK2, TNFRSF11A, H2BC11, DRAP1, HOMER3, IL11, ADM, NXF3, RIPOR1, PPP2R5B, AARS1, ADRB2, PKP1, ZYX, NCF2, ATOSB, EDN1, IGF2BP2, BCL2A1, IFRD1, REL, PPFIA4, ST3GAL1, MAPK7,
SQOR, STC2, JUN, BMP2, CCDC93, CLDN14, RELA, DNAI4, ARMCX5-GPRASP2, LTB, LYN, UBQLN2, ACKR3, GID4, IL23A, RAB21, PRSS22, CPLX3, GATAD2A, VCPIP1, APBA3, VPS37C, TRIM25, KIT, PTX3,
ZNF426, ETV6, MACO1, GDI1, STX3, GTPBP2, TFE3, HIVEP1, CXCL8, ZXDA, CYB5R2, SLC28A3, RNF19B, LAMB3, ZXDB, RASAL2, PLEKHM2, KCMF1, RAB27B, TCP11L1, DAPP1, DOCK5, CALCOCO1, GAREM1, HBEGF,
PIK3CA, TEP1, TGFA, DNAJB9, PANX1, NUCB2, HTRA1, PHF21A, SWAP70, PPP4R4, DAPK3, ZNF222, KLF7, SLC20A2, TAGLN3, BRAF, MUC13, ELF4, SERTAD2, PRR14, IL32, IFT54, RHOG, CNTN1, IL1A,
FICD, GPR137B, CRLF2, UPP1, OTUB2, NDEL1, ZBED2, RGS20, ERCC1, HBA1, PRAMEF10, RASGRP3, TRIP12, EGF, CRYAB, MINDY1, GADD45A, TNFSF9, NACAD, TTLL7, NFKB1, INSIG2, LPAR2, ATG101, EMSY,
ITCH, NABP1, SDC4, CDK3, ACTR3, NUPR1, STUM, ERO1B, SERPINB2, PDCD1LG2, CLIP3, IL33R, KDM5A, CCDC186, CLN8, ZNF84, LCN2, SLC12A2, GPC1, P4HA1, PLIN2, PDE8B, PEA15, PGK2, SPAG9,
KLK14, STX1A, CCNA1, CDSN, DYRK3, CHD6, EGLN3, ZFPM2, KRT6B, WIF1, CAP1, H2BC3, CLCN4, FST, IRF6, GNG5, AP5Z1, STAG3, IL1RAPL1, GHRH, ZNF365, SPATA2L, SARS1, USP36, WWC1,
SLC36A1, BSDC1, BCL2L2, ELL, VEGFA, RSAD2, DNAJB1, ATXN3, TNFAIP3, SART1, ACVR1, POLI, STX11, MSX2, EGR3, GSDMB, STIMATE, H2AC19, NEU2, RHBDF1, ITGA2, CBARP, LGALS4, RGS16, DHX38,
LMTK2, R3HCC1L, TSHR, TEX14, GRAMD2B, ARL4C, PCDHGA1, FYN, TMEM127, VPS37B, SLC75A1, AMH, FOXJ3, ZBTB10, MMP9, LRRC42, GABPB1, PRSS8, APOBR, H1-2, SEC61G, GMEB1, YEATS2, TRAF6, DDAH2,
CLDN3, DCP1A, KRT83, UFM1, PSORS1C1, AGR2, XIAP, TTC17, AKAP17A, SLC35A3, PLAU, H2BC21, CAVIN1, RAB11FIP1, PCDHGA10, ANKRD37, ZNF155, LYZL6, CAPN9, CXCR5, IL22, IL36RN, PFKFB4, KDM5C, CETN1,
BLZF1, SLC7A11, MYH9, PTPN12, EGR4, LHFPL2, FERMT2, KATNIP, ZC2HC1C, H2BC12, BMPR2, PRKCD, EHF, LOC127933115, TMEM265, PDXDC1, RHOC, ACTN4, LAMC2, FOXD1, PIEZO1, HMGA1, ATP4B, WFS1, CAVIN3,
SHC2, ACAN, PWWP3A, ERV3-1-ZNF117, GPR176, RAB11FIP5, HCAR3, NLRP4, RAB32, TPO, PGPEP1, MYO5A, SOX9, CARS1, ESM1, WBP2, IFNB1, ITGA6, CYLD, CHRNA10, MBD1, CHRNG, YOD1, IFT70A, COPZ2,
PTHLH, PRDM9, NDRG4, OLFML2A, STAM2, WIPF2, TCP11, GDAP2, LOC122526780, VSIG2, ARPC1B, ANKRD12, PSMD2, STC1, PMS2, PPP1R13L, JADE3, SLC2A1, LRRTM2, EIF2AK3, NUP58, RRAS, STX12, PSEN2, CDIP1,
COL8A2, MISP, PRSS3, GAB2, PPP1R13B, PIP5K1C, RBM22, DUSP14, SLC12A6, GSK3B, CDC34, DIRAS2, JAK2, PXDC1, UBA52, ULBP2, DGKI, CAMTA2, WBP4, KCNF1, RAB6B, RPS6KA6, CTXND1, RND3, ROCK1,
TRIM8, KLHL24, ADAP2, FSHB, GRK3, SLC1A4, LCOR, MYL4, ZNF165, KLK11, TRAPPC14, SLC26A4, ZKSCAN5, SLC7A2, ZNF212, TERF2IP, GDPD2, IL26, ANKRD44, CYSLTR1, COL9A2, CSNK1E, GRAP2, NMUR1, ARID5B,
KCTD7, CRCT1, UBQLN3, ADAMTS6, GTPBP10, FGD2, SLC9A1, TNFAIP8, TSPAN15, PACS2, MAU2, MXI1, PLEKHO1, TNFAIP1, NR2C2, RNF170, HYOU1, GATA6, PDZK1IP1, HDAC5, ARPC2, FBRS, CX3CR1, CHFR, COL5A3,
CDR2L, GNA13, MUC1, ZRSR2, JUP, TMEM156, AGPAT4, ZNF821, NOD2, OSGIN1, LYRM1, LOC124906748, PRDM12, SNIP1, ELF5, MAFK, DNAJC3, TNFSF18, PLPP3, PRSS23, SAP30BP, LOC107985101, RTN3, ZNF345, THBS4,
LRRC15, TEX28, AJAP1, CNKSR2, PCDH17, ANXA9, SOCS6, HYI, LIPF, GABARAPL1, LRIG2, ARHGEF18, VSX1, ZPBP, H2BC14, BNIP3L, SNX15, SPIN2A, KERA, RIGI, SH3BP5, STON1-GTF2A1L, ADORA2A, TNS4, ABHD5,
PLAC1, ULBP1, MYL6, SAMD4A, RUNX1, SNW1, ATG13, FAM107A, H1-0, CYTH3, RYBP, SPATA1, ZNF154, BAX, PALM, SEMA3E, CSRP1, TNFRSF10D, H1-5, CSN1S1, ZNF654, ARHGAP25, LNPEP, SEMA5A, MAP3K8,
OASL, ARAP2, F11R, TFF1, MICAL1, MYL9, FBN2, EPHA2, CLPS, PPFIA2, DENND5A, BCL10, SMIM5, HPSE2, SH3GL1, SLC30A4, FGD6, RNF25, VEGFC, KRT33B, PLA2G2F, P2RX3, IBSP, PPP1R9A, CPEB3,
TMEM212, MMP15, PROZ, SH3GLB1, SLC1A7, NRG1, MOGAT3, ADAMTS2, KBTBD2, RFX3, MTHFD2, IL22RA1, MUC3B, SYNDIG1, KCNG2, H2BC4, SEC14L5, TRIM36, PRDM1, ZNF23, SMIM29, ABCC1, ANKS1B, TNFSF4, SKIL,
PIWIL1, CUBN, FOSB, DDB2, COXFA4L2, MAFB, FGF5, CFAP69, DNAH7, CD44, FRMPD1, MAP3K20, DNASE1L2, MMAB, TMEM45A, OTUD7B, TNFSF15, GRIA4, ZFYVE26, SP100, RIPK1, MMP17, PRKACG, GP9, IGSF1,
CXCL6, PLSCR2, TFF2, AANAT, TTC9, PIGU, LRRN2, KLF11, TLE1, TFF3, IL17RA, GBX2, TJP1, PCDHGA9, CPLANE2, WNT5B, IL4R, SEC24A, MAP2K3, DOT1L, TESK2, MMP13, ZBTB43, F2RL2, EPS8L1,
LTC4S, AGAP2, ANGPTL2, LOC124907090, CXCL1, HERPUD1, KDM6A, OXT, IGF1R, SYNE3, PHEX, FUT4, CCDC88A, LGALS9C, ULK1, ABCA12, ESYT1, CGB8, H2AP, RAP1GAP2, YIPF1, RLBP1, MINK1, ITSN2, PFKFB2,
OSTF1, CYP4F11, IRGQ, CDKL5, FLCN, SEMG1, SELENBP1, DGKE, OMD, ARID3A, SGTA, CABP5, LIG4, KCNJ9, GGTLC1, STX8, CRX, FOLH1, STBD1, MAGEB3, MOB3B, KIAA0319, PEX11A, CD2BP2, DSG3,
PLEKHF1, SLC2A14, KLF3, H2AC7, NCR2, SLC12A4, CALCR, HSPA8, NECTIN2, CCNL1, CDKL1, HCN2, LRRC32, KRT16, SLC2A3, PKD1, GMIP, RALB, SUPT5H, ERMAP, TJP3, CYTH2, PRICKLE3, SULF1, ODAD2,
SUCO, SLC22A17, NTN3, IFNA2, ROBO3, GPR50, DUSP7, DUSP10, GAL3ST1, ADAM8, SDCBP, GRK4, AIPL1, TREX2, TSC22D2, IL13, KCNE2, SCNN1D, CELA2B, HSPA5, ZMAT4, ENTREP2, PPP1R14D, NHERF2, TRIM21,
CEBPE, AEN, HOXC11, NGB, OVOL1, STRN, LCAT, NALF1, HRK, ARHGAP6, OSBP, PYGB, ZFAND3, B3GALT4, GDPD3, PRELP, LEP, SLC4A8, TOX4, SNX11, ALX3, ALAS2, RIMS3, CTSV, ANKRD11,
LIMS2, ZNF500, GREM1, PSPN, WBP1L, RGPD1, GPR68, BMP6, H2AC6, HBP1, EMX1, AMELX, CLIP4, CLCF1, ALK, PCDHGA11, TNFAIP6, PCDHA2, ASNS, TRIM23, ZNF688, AKAP12, SLC30A3, BTBD7, HSPA1L,
WDR44, TMEM143, RPA4, POU1F1, OR10H3, PHOX2A, ISL1, CALML5, MFHAS1, BMAL2, RBPJL, GAD1, HIVEP3, TMEM8B, B3GNT3, SPACA1, PGAP6, CTSD, DOCK3, SIGLEC6, LRCH1, MAPK11, ZNF682, TEC, LEFTY1,
ATF4, PPP2CB, MYO9B, N4BP1, GALR2, PRDM16, MEAK7, CCDC181, VWA5A, FGF8, WDR25, ZNF254, MYF5, ARL14, FAM110B, PCDHGB5, KRT3, PRDM4, SYNGR4, COL11A2, EIF5A2, H3-4, FRMPD4, VASP, IL24,
FTL, H2BC15, HSFX2, BHLHE41, PLCXD1, PSG11, STYK1, NEUROG3, PKD2L2, FZD8, NR5A1, SHISAL1, AP4E1, PLEKHA2, CASP7, TNN, ZNF358, TOP3B, TUT1, PODNL1, TOR4A, CRYBB1, DNMT3A, TM4SF20, HOOK3,
TCF7L1, CCRL2, RAI2, DUSP5, OR7C2, NHLH1, CTSL, RASA2, CHMP1A, FSHR, WRNIP1, DNAH6, BTC, DOC2A, ZNF613, IER2, FAM131B, DEGS1, UBTD1, DIO2, ELL2, CBLIF, E2F2, SLC26A1, CTRB2

Decreased expression (1000):
UQCR10 MYC POLE2 C1QBP TSEN2 CCNB2 TIMM9 KIF20A CCNA2 B4GAT1 CDK4 PSRC1 NIPSNAP1 PSMG1 CDC20 MRPL12 STMN1 ADI1 PLK1 PRCP MSMO1 IARS2 CBR1 CISD1 CDC25B
RUVBL1 THAP11 MCM3 SLC5A6 AURKB NUP133 CRYZ PCNA ELOVL6 GTF2A2 TSPAN6 BIRC5 KIF14 TOP2A TMEM50A AURKA UBE2C PLS1 TARBP1 OXA1L ETFB ITGAE CPNE3 MRPL3 CDK1
DLGAP5 HDAC2 PCCB UBR7 MAD2L1 BZW2 MRPS7 CENPA CDCA3 GLOD4 PCBD1 RPA3 POLR2F ISOC1 FASTKD3 TSPAN3 LBR COASY HADH MNAT1 PPA2 UBA3 MRPS16 NDUFS3 SDHB
PUF60 PTCD3 MPZL1 WDR12 HYAL2 MRPS2 SPPL2A NT5DC2 CD320 MYCBP TRMT61B ABCE1 COQ2 ACOD1 DNAAF2 ADH5 COQ3 ICAM3 HEATR1 PDHB OIP5 KIF23 BCS1L ATP5MC1 GPD1L
C2CD5 HEATR3 SRPRB NOP16 LDHD ANXA7 DEPDC1 DCK FAM216A ASF1A PMS1 SLC37A4 SUV39H1 PARP1 PMPCA LYPLA1 CENPX DTYMK TRMT11 IPO4 RHOT1 STX10 CKAP2 MRPS30 CUTC
ENOPH1 WDR43 SPTSSA CCNF NDUFA8 TRIP13 TUBG1 TACC3 SKIC8 RPP40 GTPBP8 NDUFA7 FDFT1 SNUPN GET1 PFAS RFC2 TROAP PBK TMX1 SLC35F2 EXOSC5 JADE2 G6PC3 ABHD10
MRPL19 PIMREG NCAPH NUSAP1 PDSS1 PRMT3 HACD3 CCT7 MRPL16 FBXL5 TMEM177 NIPSNAP2 EBNA1BP2 RWDD1 MTERF3 GEMIN2 PAFAH1B3 ENTR1 DUS1L NME4 DDIT4 POLDIP2 COA3 PIP4K2B DCXR
PPIE GCDH GADD45GIP1 GNL3 BRIX1 ABCF3 USP14 MDH1 INTS14 SLC25A10 BTBD1 APEH PRPF4 MPHOSPH10 HMGB3 ASPM NHP2 MECR MRPL17 RRP9 RCAN2 SYNE2 PRMT5 MAP3K5 ANAPC1
SRMS SPC25 RITA1 TMEM43 PARPBP POLR3K FBXO5 ICE2 TPX2 RABEPK UCHL5 MGST2 NUP37 PUS1 TRAP1 FABP5 CDKN3 PGM1 ABT1 SLC25A46 ASCC3 PAXIP1 ICMT EEF1E1 NEIL3
NDUFB6 PSME1 MRTO4 OXLD1 SDR39U1 ATRAID SRSF2 CCNB1 POP5 NOL11 PSIP1 ZMYM3 ZNHIT3 HMMR DHX29 MRPL15 TP53 KIF4A PPP2R3C UXT NUP205 MCMBP SIGMAR1 DLAT GALNT11
ELAC2 CYREN OGFOD1 SUCLG2 ACP6 NNT POLR2L ERAL1 IDH3A ACY1 TIMM8B KAT2A FLOT2 AP5M1 DBF4 TOMM6 CSTF3 AUH NARS2 CLPX TDP1 ASF1B POLE3 ELAVL1 FXN
NCAPD3 ITGB3BP SREBF1 TEFM MRPS35 DHRS11 AAAS TM2D3 ZWILCH ZNF83 NOL8 KIF11 GCSH ALDH18A1 ALG3 UNG CD58 CSE1L NLRP2B CDKN1B MPHOSPH9 ZNF451 NOC3L COG2 NME1
MAT2A IFRD2 SPDL1 LRBA PRKDC TOMM22 PYGL MED4 FKBP5 PHKB SRSF7 TMPO SNRNP25 CHEK2 URB2 NDUFAF4 METTL17 WDR3 ADSL ADO NSMAF HJURP DAG1 HSD17B10 KDM1A
EAPP RUVBL2 MRPL46 PUS7 CDC25C TXNDC9 TIMM13 CDCA8 GINS2 SMC4 TCTN3 SDHD SLC35A1 SNRPF NAT10 PSMA4 NSMCE4A ASAH1 TSFM DNAJC24 NDUFA3 ERCC6L DNPH1 GRSF1 KIAA0586
KIF18A POLR2K SCARB1 PRELID3B PSME3 CDCA4 MTHFD1 ORC3 MRPL33 UBP1 ALG6 FAH SRSF3 PRMT1 FASTKD1 PARP2 BLCAP NEK2 COPS4 DARS2 KANSL1 ANAPC5 SSNA1 TUBGCP4 NAA15
UBE3C G3BP1 ACSL5 POLR2M ZBTB24 PUM2 OSGEPL1 LRRC47 MRPS27 THTPA HOXA5 MBIP MRPL58 C1GALT1C1 DPY19L4 LSM2 FKBP3 OXCT1 TRAPPC4 APPL1 ANP32A MEMO1 CHRNA5 ATP5IF1 CDC123
SLC26A2 NOLC1 EIF4E SDHAF3 ABHD14A RTCB TMEM165 PDF SUCLA2 NIT2 PPP1CB TFB1M ISOC2 SLC29A2 MAK16 TBP PAK1IP1 CTPS1 PAM16 BTN3A2 SMARCD2 SLC25A12 SCAP ECD MDN1
APRT TFB2M EFEMP1 ELP5 MIS18A DCPS THOC7 GEMIN6 SETMAR CASC3 CBX3 LCMT2 TIMM8A WDR83OS PCMT1 TMCO1 ACYP1 TMEM33 UBE2G2 SH3D19 UBB FKTN BORA BLMH BRCA1
GET3 ZMYM1 FARSA MED28 ATP5ME ANAPC10 SLC35A5 PREB XRCC6 SEMA4D NIP7 TMEM14A DDX1 TASOR SLIRP OXSM LGALS3BP CETN3 DUT CBR4 GLT8D1 NUP43 GEMIN4 PAICS ENDOG
MYO5C KIF18B SCGB1D1 NASP COMMD8 RIOX1 BLVRA PSMD10 KLHDC2 RPS6KA1 MRPS18B NUP42 CCT5 PSMB3 NCAPD2 PAGR1 MKKS TATDN2 VRK1 SEPHS1 NUP85 TFAM TSEN34 MRPL39 GATD3
DOLK EML4 ALG5 PMF1-BGLAP ATP5PF PSMB8 MPZL2 WDR77 PHB1 DPH2 CHL1 CYCS SPAG7 SRSF6 S100A4 TSC22D3 DPYD CNPY2 GFUS HMGN4 KYAT1 RACGAP1 RPUSD2 APOO CCDC51
ITPA PEX11B AKAP11 NISCH STOML2 MRPS34 FPGS NDUFAF3 LAPTM4B TRIAP1 GALE TMEM126B SNU13 EEF2KMT U2SURP TTLL12 ANXA2 SF3B3 MTO1 NOP56 NIF3L1 MRS2 YEATS4 SLC27A5 PIGN
SAMM50 AUNIP METTL1 VPS45 ETFA LAMA2 MRPL34 SUPT16H INPP1 SPAG5 FTO PARP16 GTSE1 TTK LRIG1 LOC124908558 GAMT COX11 EMC8 RSAD1 COA4 GART RSU1 UTP20 TRMT5
PISD LSM5 PRPF8 RYK AIMP2 LYSET ST20-MTHFS APEX1 MFF TIPIN XPC RRS1 PROS1 DCPH1 DIMT1 LAGE3 USP39 NXT1 SNX17 SNX5 HDDC2 NECAB3 IGFLR1 RMI1 QTRT1
REEP5 NUP160 LRIG3 TTC27 PPM1G LMNB1 LAMB1 SKP1 SLC25A11 NUDT9 DHPS MEN1 TIPRL TRAPPC3 MRPS22 AIFM1 ISCA1 SUOX POLG2 LARS2 ECI2 CH25H NTHL1 XPO1 ZNF443
LAMC1 GRPEL1 SNRPA TCFL5 KCTD3 RAN NAE1 TIA1 MCM9 THYN1 TMA16 CHMP6 MCRS1 KANSL2 COQ9 HSDL2 RIDA PPP1R8 GOLPH3 GAA NDUFB1 PSMB6 STARD7 KIF22 SHMT1
GMPR2 ACACA PEX7 LSM7 CLNS1A NDUFS1 GATB RBM23 NDUFS7 FASTKD2 FCER1A HSPE1 CCT3 ANKRD49 COX16 GLB1 MTRR CAMKMT RBX1 GNG10 IARS1 SACM1L DNMT1 LSM4 NEDD8
TBC1D10C MCM6 DEAF1 AARSD1 TM9SF1 CKAP5 GOT2 HMG20A SLC38A6 DKC1 IFITM2 S100PBP MED23 NPR2 SCRN1 ARL6IP5 GTF2H5 RPIA TFDP1 VWA8 PA2G4 MLXIPL SEC23A CUEDC2 DEXI
TIMM23 TCTA CTNNAL1 QDPR THEM6 ASPSCR1 MRPS15 HSD17B12 FZD2 TCTN1 MPV17 ZDHHC6 PEBP1 DOLPP1 PIGH NFYB ANKRD17 SF3B5 SNRPD2 ECH1 DFFA PLA2G12A FBXO9 AASDHPPT NELFCD
HLTF GLRX5 PSMD12 MPC1 HMGB2 HMGB1 ALDH9A1 GPN3 SNRPB PSME2 METTL8 PATZ1 RPP38 SS18L2 SDAD1 MRFAP1L1 UBXN2B QARS1 SDHC SARS2 PSMB5 MRC1 CADPS2 PEX3 COLGALT1
ECHDC1 CENPB VDAC3 AIMP1 GYS1 PRPF31 TMEM168 NDUFAF1 HLA-DRB3 NDUFC1 UQCC1 GSTA4 SLC2A4RG UQCRC1 BST2 SF3A3 CENPM ALG8 PRC1 IFITM3 GLCE DHRS4 CMC2 HAUS7 NUTF2
ACSL3 ATP5F1A BMPR1A VBP1 ACTR6 POLR3E UBAC1 RWDD2B NUP54 TSPYL1 SIVA1 NDUFS8 PSMD3 STEAP3 TRAPPC12 SNRPA1 ZNF428 ELP4 TP53RK NDUFB3 DPM2 KIF15 POLA2 CENPN UROS
RXYLT1 NDUFA1 QRSL1 CDC7 ANAPC15 FAAP100 RFC3 ZMPSTE24 TOP2B CLASP2 PON2 AP1AR CENPS-CORT NPLOC4 SSBP1 NPM3 RBFA ENPP2 ATG5 MCM10 MRPS14 CSTF1 NDUFB2 NUDT6 SNRPG
NETO2 SMYD5 COQ6 TTC19 TARDBP EID1 INTS12 UQCRC2 MS4A4A PRUNE1 ETV1 CD46 KRT76 EIF2B3 SMYD3 NAAA CETN2 POLA1 RPS15A CBR3 CIAPIN1 EXOSC2 HSPA14 DPAGT1 AP2M1
NUP210 MRPL57 SNRNP40 ENOSF1 PAIP1 ZNF226 NUP88 TRIP6 SNRPD3 RRP1B PALB2 COA1 CTSC HSD17B8 PEX10 ISCU CEBPZ DPM3 STOM RPS3A CCNC NAP1L4 BCLAF1 ERLIN1 BRD3OS
PCYT2 FBXL4 EIF3I PPP2R1A FASN ATP5MC3 HIBCH CREG1 MCCC2 EIF6 GCAT ARMC1 DHCR7 MTDH GINS1 RPP30 DET1 ACADM GALNT2 ACSF2 FRAT2 UCKL1 PNN RIOX2 QTRT2
GALNT14 TECR MCAT FKBP11 MCM4 SHQ1 BUD23 PDCD5 REV1 GAR1 PDCD6 MKRN2 HNRNPR SET EMC9 SRRD LGR4 FN3KRP RNF130 YTHDF2 DEPTOR LY75-CD302 MCM5 VTA1 EBAG9
PARG PCNP CPVL LOC128966622 CKS2 FASTK NDUFS6 TOMM70 SERPINA2 REV3L HDGFL3 CLUH EXOSC4 ORC6 IPO9 CDC40 POLD1 ECHS1 TARBP2 SNRPE MRPL42 RFC5 PRPSAP2 NUFIP1 TUBA1B
DGUOK BDH1 COX5A PRKAG1 CCL19 EVL POLR1D UNC119B PCGF2 RBBP4 FAM20B GALK1 IMPDH2 AKAP7 MKI67 TMEM208 LARS1 RPS10 MAGEA12 THAP7 TBC1D16 C1QTNF3 SELENOF NEK4 ASCC2
TXNRD3 GTF3C2 CBY1 AKT1 RRP15 BRCC3 PHOSPHO2-KLHL23 SRD5A1 PCMTD2 PWP2 LOC124905557 RBKS PCIF1 TXNDC5 AGL STAC TCF12 EIF3J ARGLU1 TGFBR2 DHFR NELFB PCTP HARS1 HNRNPDL

Gene list: CRCGN016_MCF10A.WT.HP_24H:A16
cb7950998 perturbation at 24 h in MCF10A.WT.HP (Carcinogenome)
